Organism: Homo sapiens
Source: Enrichr library LINCS L1000 Chem Pert
Set type: genes differentially expressed after treatment with a drug or compound
Resource: https://clue.io/

Up-regulated or higher (87):
ABHD4 ADH1B ADIPOQ AKR1C1 ANGPT1 ARHGEF6 ARID5B ATF3 ATP8A1 BAMBI BTG1 BTG2 CCN3 CCNG2 CD24 CD69 CDH1 CDKN1B CEBPD CHL1 CHRDL1 COL14A1 CRYAB CXCL8 CYP1B1
DEPTOR DSP DUSP1 DUSP2 EGR1 EGR2 EGR3 ELF3 ERBB3 FBLN1 FMO2 FOSB GADD45A GATA3 GDF15 GEM GPNMB HES1 HOXC6 HSPA6 HSPB8 ID2 IER2 IER3 IGFBP6
IL6 ITM2A KLF2 KLF6 KRT17 LRRN3 LTF NAMPT NFIL3 NFKBIA NR4A1 NR4A2 PER1 PPP1R15A PTGS2 PTN RAMP1 RASGRP1 RBPMS RGS1 RGS2 RHOB S100B SLC11A2 SLC2A3
SLN SOX4 SPDEF TFAP2A TFF3 TGFBR3 TGIF1 TNC TSC22D3 XYLT1 ZFAND5 ZFP36

Down-regulated or lower (54):
- ALB (albumin)
- APOH (apolipoprotein H)
- BMP4 (bone morphogenetic protein 4)
- CASP10 (caspase 10)
- CAST (calpastatin)
- CCND1 (cyclin D1)
- CCNE2 (cyclin E2)
- CD40 (CD40 molecule)
- CD93 (CD93 molecule)
- CDC25A (cell division cycle 25A)
- CDCA4 (cell division cycle associated 4)
- CDK5R1 (cyclin dependent kinase 5 regulatory subunit 1)
- CHST15 (carbohydrate sulfotransferase 15)
- COL11A1 (collagen type XI alpha 1 chain)
- CRIP1 (cysteine rich protein 1)
- CYP27B1 (cytochrome P450 family 27 subfamily B member 1)
- DICER1 (dicer 1, ribonuclease III)
- DYRK2 (dual specificity tyrosine phosphorylation regulated kinase 2)
- EDNRA (endothelin receptor type A)
- FASTKD5 (FASTK mitochondrial RNA regulator 5)
- FGA (fibrinogen alpha chain)
- FGFR2 (fibroblast growth factor receptor 2)
- H2AZ2 (H2A.Z variant histone 2)
- HHEX (hematopoietically expressed homeobox)
- HMGA2 (high mobility group AT-hook 2)
- IFNGR1 (interferon gamma receptor 1)
- INSM1 (INSM transcriptional repressor 1)
- LBR (lamin B receptor)
- LIMS1 (LIM zinc finger domain containing 1)
- LMO2 (LIM domain only 2)
- MALL (mal, T cell differentiation protein like)
- MAT2A (methionine adenosyltransferase 2A)
- MICAL2 (microtubule associated monooxygenase, calponin and LIM domain containing 2)
- MN1 (MN1 proto-oncogene, transcriptional regulator)
- NCAM1 (neural cell adhesion molecule 1)
- NID1 (nidogen 1)
- ORM1 (orosomucoid 1)
- PAPSS2 (3'-phosphoadenosine 5'-phosphosulfate synthase 2)
- PDGFA (platelet derived growth factor subunit A)
- PDGFC (platelet derived growth factor C)
- PNMA1 (PNMA family member 1)
- PPP1R3C (protein phosphatase 1 regulatory subunit 3C)
- RASSF2 (Ras association domain family member 2)
- SCG5 (secretogranin V)
- SLC25A32 (solute carrier family 25 member 32)
- SLC30A1 (solute carrier family 30 member 1)
- STXBP2 (syntaxin binding protein 2)
- TKTL1 (transketolase like 1)
- TM4SF1 (transmembrane 4 L six family member 1)
- TMEM45A (transmembrane protein 45A)
- TNS3 (tensin 3)
- TXNDC9 (thioredoxin domain containing 9)
- UGDH (UDP-glucose 6-dehydrogenase)
- ZEB1 (zinc finger E-box binding homeobox 1)

Gene list: LJP006 HME1 3H-HG-5-88-01-3.33
